Organism: Homo sapiens
Source: Enrichr library LINCS L1000 Chem Pert
Set type: genes differentially expressed after treatment with a drug or compound
Resource: https://clue.io/

Up-regulated or higher (77):
AASS, ABCC5, ABI2, ACBD3, ADAM23, ADRA1A, AKIRIN2-AS1, AKR1A1, ALG12, ATN1, ATP6V0A1, ATP8B2, BHMT2, CAST, CCDC30, CEP76, CFAP68, CMAS, COMMD8, CPD, CTTN, CUL4B, CYCS, DDX28, DTNA,
GNG5, GYG2, HAVCR1, HTR5A, IDUA, IGF2R, IGFALS, IPO9, ITCH, JMJD7, JPT2, KCNK5, KCNMA1, KIF3B, KLHL35, KRT84, LAMA2, LDB3, LHX1, LSM14A, MAPRE3, MARS1, MPP3, MRPL24, MTCL1,
MVB12B, NALF2, NEU2, NFIB, NPAS2, NPHS1, NR3C1, NRXN2, OCEL1, PIP, PIP4K2A, PLCE1, PPP1CA, PRPF18, PWP1, RTN3, SIGLEC8, SMYD3, SPICE1, SYNRG, TBC1D1, TM2D3, TM4SF1, TRAM2, YRDC,
ZNF329, ZNF768

Down-regulated or lower (46):
A1CF, ADGRB1, AFF1, ARPP19, ASB4, ASMT, ATXN7L1, BABAM2, BAHD1, BSPRY, CASK, CCL18, CD6, CD7, CDC14B, CEBPE, CENPC, CENPM, CLDN14, COL11A2, COL8A1, DHRS2, DHX29, DR1, EIF2D,
EML3, ENPP1, EPHA7, ESRRA, ESYT1, FAM13A, FZD1, GOLGA1, HADHB, HDGFL3, HFE, HHEX, HLA-DRA, IARS2, ITGA6, PRKCQ, PSMC6, SLC25A16, SPAG7, TGFBR2, TMEM230

Gene list: CPC016 MCF7 6H-procaterol hydrochloride-10.0
